AD-41-WB70_10uM
Homo sapiens, Harmonizome dataset NIBR DRUG-seq U2OS MoA Box Gene Expression Profiles

Dose=10uM, {5-[2-(2,6-Dichloro-phenyl)-3H-benzoimidazol-5-yl]-[1,3,4]oxadiazol-2-yl}-(6-methyl-pyridin-3-yl)-amine, Diacylglycerol Acyltransferase type 1 (DGAT-1) Inhibitors targeting DGAT1 (Novartis, 25235948)

Link: https://pubchem.ncbi.nlm.nih.gov/compound/25235948
Set type: drug perturbation
Association: gene-drug perturbation associations by differential expression of gene following drug perturbation
Measurement: gene expression by RNA-seq

Increased expression (165):
ATP6V0B, TIMP1, RPLP1, SERF2, RPS5, RPL28, MRPL13, SSR4, RPL18A, RPLP2, FAU, TGM2, GUK1, COX6B1, UBA52, RPL13A, RPS19, C19orf33, RPL36, FTL, ITGB5, RPL18, RPS15, RPS17, MT2A,
METRN, NNMT, MT1E, HMGA1, CRYAB, RPS10, NPC2, RPL8, SCG5, RPS21, ITM2C, RPL37, PFDN5, RPS18, BLOC1S1, MZT2A, SQSTM1, RPL15, MZT2B, UBC, HDAC5, RPS11, RPS9, TMSB10, RPS3,
VPS28, LAMTOR1, KISS1, RPS28, C12orf57, ROMO1, GPX4, RPL27A, CLEC11A, TSTD1, RPL38, IFI27L2, LY6E, CEBPD, RSL24D1, RPS13, RPS16, CTSB, GSTP1, PSMG3, LAGE3, S100A9, RPS27, APRT, RPL35,
ZNHIT1, RPL34, ERGIC3, RPL32, CHURC1-FNTB, SCAND1, ARPC1B, DPM3, SLC3A2, TMEM205, APOBEC3B, UQCRQ, METTL26, RPS23, RPL35A, MDH2, RHOC, COX7A2, RPL19, SMIM29, RPL10A, TAF10, KLRC2, MYDGF, ETHE1,
RPL27, FTH1, BLVRB, SLC25A39, UQCR10, PHPT1, RPSA, NDUFA11, MFGE8, RNASEK, COX4I1, RPL37A, POLR2G, FES, CST3, FIS1, COX14, KLRC3, NAA38, LGALS1, RNASEH2C, RPS29, AVPI1, UQCR11, TMEM258,
EEF1D, MT1X, YPEL3, MT1H, BEST1, TIMM17B, HEXA, ZNF114, COX5B, LAMTOR4, HCFC1R1, TMEM160, POLR2L, NDUFS8, GDF15, TIMM10, LGALS9, RPL29, PPP1R14B, RABAC1, RPL31, TMBIM6, DDTL, MAPKAPK3, S100A6,
MYO1F, NDUFB7, SYNGR1, ZNF90, TMEM219, LRRC75A, TMEM44, LINC02762, TMEM147, COX8A, OST4, HMOX1, PSMB3, SLC25A6, UQCC2

Decreased expression (88):
- NFKBIA (NFKB inhibitor alpha)
- RPL11 (ribosomal protein L11)
- LRRC37B (leucine rich repeat containing 37B)
- RXYLT1 (ribitol xylosyltransferase 1)
- MYL6 (myosin light chain 6)
- RBPJ (recombination signal binding protein for immunoglobulin kappa J region)
- TOR1B (torsin family 1 member B)
- YBX1 (Y-box binding protein 1)
- HNRNPA2B1 (heterogeneous nuclear ribonucleoprotein A2/B1)
- RPS14 (ribosomal protein S14)
- TMSB4X (thymosin beta 4 X-linked)
- RNF11 (ring finger protein 11)
- UBAP2 (ubiquitin associated protein 2)
- FRMD5 (FERM domain containing 5)
- TARDBP (TAR DNA binding protein)
- GBE1 (1,4-alpha-glucan branching enzyme 1)
- CALR (calreticulin)
- IFNGR1 (interferon gamma receptor 1)
- TPM1 (tropomyosin 1)
- STYXL1 (serine/threonine/tyrosine interacting like 1)
- POTEF (POTE ankyrin domain family member F)
- PHLDA1 (pleckstrin homology like domain family A member 1)
- KRT81 (keratin 81)
- CTNNA1 (catenin alpha 1)
- WTAP (WT1 associated protein)
- PPM1G (protein phosphatase, Mg2+/Mn2+ dependent 1G)
- MAP1B (microtubule associated protein 1B)
- IREB2 (iron responsive element binding protein 2)
- KIF5B (kinesin family member 5B)
- TAGLN (transgelin)
- UBE2C (ubiquitin conjugating enzyme E2 C)
- DNAJC5 (DnaJ heat shock protein family (Hsp40) member C5)
- RBFOX2 (RNA binding fox-1 homolog 2)
- PGK1 (phosphoglycerate kinase 1)
- ALDH9A1 (aldehyde dehydrogenase 9 family member A1)
- TUBB (tubulin beta class I)
- MARCKSL1 (MARCKS like 1)
- CMTM3 (CKLF like MARVEL transmembrane domain containing 3)
- CDC20 (cell division cycle 20)
- ZNF263 (zinc finger protein 263)
- RBM3 (RNA binding motif protein 3)
- FSTL1 (follistatin like 1)
- KPNB1 (karyopherin subunit beta 1)
- ATP1B1 (ATPase Na+/K+ transporting subunit beta 1)
- WDR1 (WD repeat domain 1)
- MCM3 (minichromosome maintenance complex component 3)
- HRNR (hornerin)
- COTL1 (coactosin like F-actin binding protein 1)
- HNRNPM (heterogeneous nuclear ribonucleoprotein M)
- DHRS2 (dehydrogenase/reductase 2)
- HNRNPAB (heterogeneous nuclear ribonucleoprotein A/B)
- KRT80 (keratin 80)
- SAV1 (salvador family WW domain containing protein 1)
- TFG (trafficking from ER to golgi regulator)
- ARPC2 (actin related protein 2/3 complex subunit 2)
- FLII (FLII actin remodeling protein)
- SPG21 (SPG21 abhydrolase domain containing, maspardin)
- ASCC2 (activating signal cointegrator 1 complex subunit 2)
- DCAF7 (DDB1 and CUL4 associated factor 7)
- CPA4 (carboxypeptidase A4)
- PABPN1 (poly(A) binding protein nuclear 1)
- IKZF5 (IKAROS family zinc finger 5)
- NONO (non-POU domain containing octamer binding)
- MED10 (mediator complex subunit 10)
- ACTG1 (actin gamma 1)
- CDC42BPA (CDC42 binding protein kinase alpha)
- CERS6 (ceramide synthase 6)
- SKI (SKI proto-oncogene)
- OAT (ornithine aminotransferase)
- KRT75 (keratin 75)
- GFM2 (GTP dependent ribosome recycling factor mitochondrial GFM2)
- RCN1 (reticulocalbin 1)
- NANOS1 (nanos C2HC-type zinc finger 1)
- HNRNPD (heterogeneous nuclear ribonucleoprotein D)
- SLC9D1 (solute carrier family 9 member D1)
- PKM (pyruvate kinase M1/2)
- HNRNPA1 (heterogeneous nuclear ribonucleoprotein A1)
- BARD1 (BRCA1 associated RING domain 1)
- RNPS1 (RNA binding protein with serine rich domain 1)
- PSMD11 (proteasome 26S subunit, non-ATPase 11)
- MAGED1 (MAGE family member D1)
- ZNF283 (zinc finger protein 283)
- HSPA1A (heat shock protein family A (Hsp70) member 1A)
- RAD50 (RAD50 double strand break repair protein)
- MORF4L2 (mortality factor 4 like 2)
- ST13 (ST13 Hsp70 interacting protein)
- RBM18 (RNA binding motif protein 18)
- DCLRE1B (DNA cross-link repair 1B)
